Organism: Homo sapiens
Source: Enrichr library RNAseq Automatic GEO Signatures Human
Set type: genes differentially expressed between conditions of a GEO RNA-seq study

Up-regulated or higher (250):
AC084219.2 AC127070.1 ADAMTS4 ADAMTS9 ADORA2A AHR AK4 ALKAL2 AMPD3 ATF3 BACH2 BAMBI BATF3 BCL2A1 BCL2L11 BEND5 BHLHE41 BIRC3 BMAL2 BNIP3 BTG2 C11orf96 C17orf58 C1QTNF1 C2CD4B
CACNA1F CACNA1I CALCA CCL11 CCL2 CCL20 CCL26 CCL7 CCN4 CD40 CD83 CEBPD CH25H CHI3L2 CIART CISH COXFA4L3 CPNE4 CRISPLD2 CSF2 CSF3 CSRP2 CTLA4 CXCL1 CXCL2
CXCL3 CXCL5 CXCL6 CXCL8 CXCR4 CYP27B1 DIPK2A DNAI4 DUSP5 DYRK3 EFNA1 EFNB2 EGLN1 EGLN3 EGR2 EGR3 EGR4 EHF ELOVL5 ELOVL7 EPOP EREG ERRFI1 ETS2 ETV3
FAM9A FLVCR2 FOS FOSL2 FOXA1 FOXO1 FOXO3 FOXO3B FUBP1 GADD45A GATM GBP2 GCH1 GCNT4 GFPT2 GJB2 GNA15 GPR183 GPR84 GUCY1A1 GUCY1B1 HAS1 HAS3 HILPDA HK2
HK2P1 HOMER1 HSD11B1 HSD3B2 HSPA4L HUNK ICAM1 IER3 IL18R1 IL1RN IL23A IL24 IL2RA IL6 IL7R ILDR2 INHBA INSIG1 KLF9 KLHL23 LAD1 LCP1 LDLR LGI2 LIF
LLFOS-48D6.2 LMCD1 LRFN5 LRRC8B MAP3K8 MAPKAPK2 MFHAS1 MFSD2A MYB NAMPT NAMPTP1 NCOA7 NCR3LG1 NFKB1 NFKB2 NFKBIA NFKBIB NFKBIZ NINJ1 NIPAL1 NR4A3 NRG1 NRP2 OLR1 PANX1
PDE4B PDPN PFKFB3 PI15 PIGA PIK3R3 PIM1 PKLR PLK2 PMAIP1 PNRC1 POU3F2 PPFIA4 PPP1R15B PPTC7 PTGER4 PTGES PTGS2 RASSF5 RCSD1 RDH10 RDH8 RGS16 RHCG RHOQ
RND1 RNF144B RP11-146B14.1 RP11-61L23.2 RP11-724O16.1 RTL9 RTN4RL1 RUBCNL S1PR3 SAA1 SAMD4A SCD SERPINA1 SERPINA3 SERPINB2 SERPINB3 SERPINB4 SERTM1 SFMBT2 SINHCAF SLC12A7 SLC18A2 SLC1A3 SLC25A25 SLC26A4
SLC2A1 SLC2A3 SLC2A6 SLC39A14 SLC39A8 SLC41A1 SLC7A2 SLC8A3 SLCO2A1 SLCO5A1 SOCS2 SOD2 SSTR2 ST6GAL1 STAR STAT3 STAT4 STAT5A STX11 TAC1 TACSTD2 TCAF2 TCAF2P1 TENM3 TGFB3
TGIF2 THAP2 TMEM26 TNC TNFAIP2 TNFAIP3 TNFAIP6 TNFAIP8 TNFRSF21 TNFRSF9 TNIP1 TP53BP2 TRAF1 TRIB1 TRPC6 TSLP TUBB2A UBD ULBP1 WNT1 WWC1 YOD1 ZBED3 ZC3H12A ZHX2

Down-regulated or lower (250):
RIPK4, MARCHF4, TP53, RP11-106M3.2, PTK2B, LPCAT4, ELFN1, STX1A, NPIPA5, LMNA, HSPA7, STRA6, MICAL1, MFAP2, KIAA1217, GIPR, TRNP1, PKDCC, DIO3, THBD, INKA2, TNK2, LFNG, SMAGP, PMP22,
PLCD3, PEAR1, MYPN, SNAI1, HSPA6, GDF10, GDF15, STPG1, SPEG, OCLN, PTGS1, CRIP2, CLMB, KANK2, AC004231.7, SNHG28, SPHKAP, MAP1A, NGEF, BCL9L, DENND2A, PLEKHG5, MSH5-SAPCD1, GLI2, H1-0,
SLC14A1, RRAD, NOG, CALHM2, RIN2, GTF2IRD1, PLEK2, NAV2, PCDH1, SYNE3, CCIN, MXRA8, SOX7, AHNAK2, HIC1, VEGFC, KIAA1549L, SERPINE1, SNX21, JADE2, FGF16, PRRT1, RFX8, CIDEB, HMOX1,
BCL6, TMEM92, ADGRG1, KCNN4, ESYT3, KRTAP1-5, PLCD1, PLEC, OSBPL7, CDCP1, TSPAN5, RHBDF1, SLC20A1, FAM43B, DAB2, ELFN2, PGF, KRT16, TNS2, AP003419.11, SAMD9, DRC12, HAUS5, RARG, IFFO1,
LETM2, PRSS3, LURAP1L, MTMR9LP, PKP3, ARC, KANK1, F2RL2, KANK4, PITX3, SYNJ2, ZMIZ1, FAM167A, ABHD11, RP4-800G7.2, MAB21L1, C8orf58, TBX2, RAC2, CSPG4, DACT3, NPR3, MIEF2, F2RL1, EMP1,
SHC4, PAQR5, CDA, MUC20, CARD10, ATP6V1B1, CSDC2, TPPP3, TMOD1, PTHLH, CYP24A1, CLDN4, STK10, RPSAP52, EVA1B, NTSR1, CYP26B1, POC1B-GALNT4, ID3, IER5L, KCNJ6, MRGPRF, ACVRL1, FZD8, TBXA2R,
FGF1, TBC1D2, PGBD3, NAV1, SAMD11, S100A10, ITGA3, ATOH8, SMIM43, KCNC4, FSCN1, PLEKHG4, RASA4, DPF3, IRF9, SMAD6, GABRE, TMEM204, CCN2, CRACR2B, PKP1, WNK4, TRAM2, MEAK7, ADORA1,
EGFL8, ARHGAP22, PPT2, TGFB1, VASN, GDF5, ITPR3, CAMKK1, SMIM29, ADAMTS1, RGMB, PXN, UNC5B, ZFP42, KRT18, SPRY4, MLPH, SYTL5, RIN1, RGS4, PLXND1, C11orf68, GTF2IRD2, SMAD3, PHLDA3,
PSD4, PRSS27, RP11-514P8.6, MALL, SEMA7A, PRAG1, KLHDC7B, WNT9A, KRT19, ISLR2, TOX2, CD248, TXNIP, SHISAL1, NHERF2, ATP2C2, SFN, EZR, LIMS2, MTCL1, FHOD1, MAMSTR, B3GALT5, DKK1, NREP,
WNT7B, ATG16L2, NYNRIN, MAPK13, CASTOR1, TNFRSF25, WDFY2, ATOSB, RP11-435I10.4, TGFA, MMRN2, TIMP3, STK17A, CGB7, CPNE7, ID1, RP11-326A19.5, CXXC5, TRERF1, FMN2, MN1, NSUN5P1, FAM156B, BCAR3, PODXL

Gene set: Toxoplasma Cyclin Myr1-Dependent Hce1 GSE122786 1
Study: GSE122786
